Organism: Homo sapiens
Source: Enrichr library LINCS L1000 Chem Pert
Set type: genes differentially expressed after treatment with a drug or compound
Resource: https://clue.io/

Up-regulated or higher (179):
ABCA5, ABCG4, ABLIM1, ACKR4, ACTG1, ADA, ADGRL4, AGA, AMDHD2, ANKRD10, ANKRD17, ANKRD6, ANP32A, ARHGAP28, ARHGEF3, ARL2BP, ARMC1, ATAD3A, ATP2B1, ATP6V0E1, ATPAF2, ATXN1, ATXN2L, B9D2, BAG4,
BIRC5, C11orf71, C1orf54, C6orf62, CA14, CANX, CAPN10, CASP6, CCDC30, CCDC59, CCDC6, CCL25, CCND2, CD44, CD59, CDADC1, CDK13, CDK4, CENPF, CEP104, CHD8, CKB, CLCN7, CLDN7, CLN8,
CNMD, COL1A1, CPS1, CRBN, CRHR1, CRHR2, CSF3R, CSTF2T, CTBP1, CYP4B1, CYSLTR2, DCAF11, DCT, DCTD, DDX28, DLGAP2, DPEP1, DSTNP2, DUSP3, DYRK1B, ECH1, ECPAS, EDA, EDEM3, EEF1E1,
EGF, EHD2, EI24, ELAVL1, EYA1, EZH1, FAM174C, FBXO41, FGF5, FRY, G3BP1, GABRB3, GADD45A, GARRE1, GCAT, GLUL, GNA15, GOLGA2, GPC1, GPR22, GRIN2A, GRM8, GUCY1B1, GUF1, GULP1,
GYPA, GZMA, H2BC4, HAB1, HCFC2, HFE, HLF, HNF4G, HNRNPA3, HOMER2, HS2ST1, HSPB1, HTR5A, INTS12, IRS4, ITGB5, ITGB6, ITGBL1, ITM2B, ITPR1, JUN, KAT8, KDELR2, KDM4A, KDM4B,
KIAA0319L, KIAA0753, KIF18B, KLHDC8A, KRT16, LILRB3, LSM14A, LYRM9, MAMLD1, MFF, MINDY2, MPC2, NPM1, NR1I2, NR3C1, NRL, PANK3, PARD3, PCK2, PGM5, PID1, PKP3, PLPBP, PNP, PPFIBP2,
PPP1CC, PPP2R5B, PPP2R5C, PPP6R1, PRCP, PRKAG2, PSMA2, PSMB5, PWP1, PYGL, RAB3GAP2, RAD50, RBMS1, REG1CP, SORBS3, SOWAHC, SPEN, ST8SIA3, SYK, TAF1A, TBC1D31, TBXA2R, TCF12, TOR1AIP1, TP53I11,
TRIM13, UBQLN2, UTP14A, VAT1

Down-regulated or lower (221):
EDNRA, PCM1, CDC14A, DCK, ATF7IP, CD4, CAPNS1, SNCA, CASKIN2, BLNK, FBXO11, PUF60, RRP8, ARHGAP35, HAND2, AGER, CBLB, CNOT4, PLXNA1, ERAL1, PLEKHM1, STAT5B, TLR4, LINC01565, FIS1,
MVB12B, ADAMTS2, CENPC, EED, INAVA, ANKRD12, BZW1, PAK6, FLJ11292, HRH4, CHD3, COPB2, GNA12, HESX1, AOAH, SGF29, ARHGAP19, ADO, CCDC144A, UTP25, ACTL7A, DKC1, ADAM5, CASP7, IKBKE,
ELK4, FAM135A, ATP9A, ITGA2B, GUCY1A2, ASS1, GNPAT, EML3, COPS2, AKAP9, ATP6V1D, ATP8B2, CALR, ADH5, RFX5, FBXL6, ANAPC5, IFRD2, PTPRC, CRK, H2BC8, NR2E3, PPP1R13B, CYP3A4, DNPH1,
KNL1, RETREG2, KCNJ12, EVA1B, DSP, DMAC2, PLSCR1, COL16A1, ALOX12B, KDSR, CD247, CASP10, CDH3, CDC25A, UBE3B, ETF1, CHST3, CRY2, ABHD5, C6orf120, HLA-DMA, PMAIP1, BACE2, BHLHE40, CRISP3,
SIKE1, ZNF783, HSPH1, MELK, FOXO4, CPOX, MRPL12, CLN3, APAF1, JMJD7, GRID2, HLA-DRB6, EHF, EP300, FOXK2, B4GALT7, HBQ1, PRR16, BBIP1, AGGF1, GABPB1, ARHGAP25, FH, QTGAL, ZNHIT6,
LINC00574, RBM15B, AKAP10, GLDC, SHLD2, CLTB, DRD2, TGFBR2, OGT, CDC16, PMVK, AIMP1, SUGCT, CYP1A1, GNPTAB, BLOC1S1, RPL39L, KIT, CKLF, SRC, BCL6, CD81, RETREG1, CAPRIN1, DHRS2,
DPF2, FMO5, COASY, CETP, FN1, ANXA9, MAP2K7, STXBP2, HLTF, CDH18, FANCE, PLS1, CPA4, C19orf53, CYP2W1, ALOX12, CRB1, AKTIP, ADGRE3, AURKA, IGHM, ZNHIT2, CDC27, COL10A1, ARFGEF1,
CTNNA1, ATRN, NGRN, CPNE6, GRK2, CLTCL1, RPL18, SYNRG, GULP1, GNB1, BBLN, CANT1, CALM3, PRLH, CRYBB1, AJAP1, HLF, PLPP1, AMACR, CRTC3, CFAP410, GABRP, GYS1, KRT8P12, HFE,
BNC2, ARL1, CACNA1I, ASGR1, CCNK, CLTC, PTPRK, ACTB, DMC1, SKIC2, GRM1, KNG1, ZMYM2, GPR88, HEBP1, RITA1, HSPA1A, CLDN11, MACF1, DEGS1, EPOR

Gene list: CPC002 HCC515 24H-anisomycin-10.0
